# Tandem Insulators Contacts Topological GSE138646 4

Organism: Mus musculus
Source: Enrichr library RNAseq Automatic GEO Signatures Mouse
Set type: genes differentially expressed between conditions of a GEO RNA-seq study

Up-regulated or higher (250):
Tmed3 Nosip Mrps18a 2310011J03Rik H2-T23 Mrpl38 Garin5a Rsph3a Fgg Isg15 Lhpp Lsm7 Oasl2 Pnrc1 Igsf8 Map3k6 Ddit4 Micos13 Tmsb10 Prrg2 Ube2m Dmac2 Sox3 Maff Gm19087
Fga Apoa1 Scamp3 Dnajc30 Dhrsx Acer2 Fkbp8 Map3k11 Id1 Acsf3 Tfpt Dnai2 Psph Pgam1-ps2 GM42416 Tmem238 Blvrb Mrpl14 Col4a1 Ercc1 Ngrn Eif4ebp1 Cib1 Nr2f1 Psmb10
Alb Mrps7 Cebpd Mrpl54 Supt5 Gm26571 Nphs1 Coxfa4l2 Shmt2 Tpgs1 Irf7 Cnpy2 Get3 Chmp2a Tbxa2r Urm1 Usf2 Ndufa13 Ngfr Arl6ip4 Clec14a GM20499 Wdr45 Hspb1 Rpl12
RP23-328F3.4 Nfkbib Snrnp35 Slc3a2 Ifitm3 B430305J03Rik Fbxw4 H2-K1 Crocc Rpl27 Bmyc 1700001O22Rik Pmm1 C1qtnf4 Rnh1 Dnttip1 Lgals9 Afp Ndufs8 Rpl36-ps12 Ambp Herpud1 Asns 4931440P22Rik Smad7
Lgals3bp Os9 Rabep2 Polr3h Atp5mc2 Basp1 Fau Ccdc124 Plekhj1 Cdc37 Rsad2 Dusp28 Lsr Higd1b Apoa2 Ring1 Igfbp1 Pink1 Mpst Anapc13 Gm5617 Tex264 Cnpy3 Serpina1e Aars1
1700030C10Rik Parp12 Macrod1 Sppl2b Aip Uqcrq Plekhh3 Bcam Tnfrsf1a Hgh1 Hgs Thap3 Igfbp7 Slc2a1 Pcsk1n Ccdc85b Cars1 Cebpb Dohh Fgb Tars1 Znhit2 Atp5f1d C1qtnf6 Gata2
Gm8181 Notch4 Sesn2 Gm5148 Akt1s1 Bad Kxd1 Rpl37rt Mthfd2 Prkcsh Dapk3 Romo1 Bst2 Uqcr10 Tmed2b Gaa Prdx5 Stc2 Foxj1 Ahsg Cldn5 Ccdc102a Atf5 Phkg1 Bola1
Smg9 Gm15725 Gm7332 Stoml1 Chac1 Eya2 Enkd1 H2ac18 Spint2 Rpl10a Map1lc3a Lars1 Polr3c Gm3373 Tmed9 Phgdh Txndc15 Abhd8 Siah2 Fdx2 Stox2 Sipa1 B430218F22Rik Ndufa2 Serpina1b
Mdk Slc4a1 BC029214 Zfyve19 Dhrs3 Gtf2f1 Foxc1 Ndufb10 Dmrta2 Pear1 Sugp1 Chchd6 Sdf2 Ccdc12 Serf2 Amdhd2 Ssbp4 Kcnq4 Gm9887 Cnbd2 Gdf1 Pcdhb3 Aldh18a1 Ndufb7 Atf4
Spc24 Gm26566 Zfp771 Cox6a1 Tmem198 Cdk5rap2 Bckdha Serpinh1 Tpst2 RP23-296K6.1 Nudt16 Aldh2 Apob Nfkbil1 Sil1 H1f2 Cavin1 Myl9 Nudt9 Ier2 Twist1 Uba52 Gm10638 Ndufa6 Aurkaip1

Down-regulated or lower (250):
Zfp354a, Cyp51, Fnip1, Arl5b, Gprasp1, Guf1, Cnot6l, Stag2, Pdpk1, Slc39a14, Epm2aip1, Otud4, Alms1, Pik3r3, Bicd1, Rragd, Socs4, Trpm7, Pcdha12, Sacs, Npepps, Ash1l, Gm9762, Zfp715, Map4k3,
Zfp160, Usf3, Zfp267, Hook3, Zfp946, Hdx, Tmem87b, Aftph, Stau2, Eri2, Lrp6, Slc20a1, Eya3, Glce, Zfp101, 2610008E11Rik, Zfp9, Zfp945, Xpo4, Gpalpp1, Ccnt1, Zfp354c, Phlpp2, Zbtb35, Ireb2,
Pcdhac1, Dhcr24, Spopl, Slc5a3, Dcp2, Abce1, Ppp6r3, Baz2a, Far1, Rttn, Sacm1l, Paqr9, Slc35a3, Hace1, Fut9, Cdk12, Castor2, Slf2, Arfip1, Zzz3, Atl3, Zmym2, Slc17a6, Mims1, Elovl6,
Ncoa2, Tmem170b, Cdc27, Btaf1, Smarcad1, Naa15, Ptpn4, Ythdc2, Ahctf1, Pcdha11, Rab9b, Usp34, 2810021J22Rik, Derl2, Fmnl2, Rasa1, Baz2b, Cert1, Tnrc6a, Gm20716, Osbpl8, Zfp760, Lrrtm2, Ahi1, Pcdha7,
Dmxl1, Hsd17b7, Rsf1, Usp9x, Prkab2, Lrch2, Zfp329, Mbd5, Scai, Ubash3b, Atp13a3, Zfp788, Phf3, Epb41l5, Dip2b, Zfp397, Pik3ca, Pikfyve, Kras, Gprin3, Pcdha4, E2f3, Ube3a, Npc1, Mycbp2,
Srsf10, Csnk1g1, Appl1, Hook1, Tmem167, Tubgcp5, Wwp1, Ric1, Itch, Skil, Minar2, Mars2, Hmgcr, Sepsecs, Bbx, Gnptab, Aebp2, Zmym5, Klhl28, Foxn2, Bmpr1b, Usp31, Tanc2, Pak3, Parp8,
Ppp4r3b, Map3k2, Zfp74, Rapgef6, Slk, Nf1, Shoc2, Tab2, Katnbl1, Phc3, Rc3h2, Dgke, Virma, Kmt2e, Zfp40, Tmed8, Asxl2, Srsf12, Tnks2, Mgat4c, Eif5a2, Sos1, Rictor, Prr14l, Sec24a,
Nmt2, Cbl, Spred3, Relch, Appbp2, Taok1, Hipk3, Dram2, Papolg, Trim33, Pank3, Cnot7, Arih1, Scyl2, Rev3l, Zbtb44, Mga, Cep350, Gls, Rock1, Lrrcc1, Ino80d, Dop1a, Birc2, Wdr75,
Sfmbt1, Rab30, Vps54, Larp4, Phip, Maoa, Hmgcs1, Snx30, Trappc8, Fcho2, Lnpk, Kdm2a, Fam135a, Kmt2c, Pus7, Birc6, Arid4b, Mkln1, Gcfc2, Tpp2, Zyg11b, Ankrd28, Erbb4, Dennd5b, Prkaa2,
Nipbl, Insig1, Zfp644, Nsdhl, Rap1b, Morc3, Bdp1, Clcn5, Ppp6c, Mgat4a, Elmod2, Pias1, Cpeb4, Idi1, Ptbp3, Kdm6a, Nup153, Kpna3, Fbxo11, Dcbld2, Chd9, Ythdf3, Nova1, Abca5, Cep135

Study: GSE138646
